Organism: Homo sapiens
Source: Enrichr library LINCS L1000 Chem Pert
Set type: genes differentially expressed after treatment with a drug or compound
Resource: https://clue.io/

Up-regulated or higher (49):
SYT11, BZW2, TSPAN13, GPX2, EPHB2, ZDHHC11, CSTA, EPB41L3, AKR1C2, GET1, FGFR3, MTSS1, MAMLD1, PFKL, FABP1, TFF3, SLC75A1, GDF15, PLA2G2A, SCGB1A1, PCP4, ALDH1A1, TFF1, ZEB2, INSIG1,
PAN2, EPS8, SCD5, CDC42, STC1, AKR1C3, AGR2, MX2, PTPRD, HMGCS1, SLC11A2, UCHL1, ELF3, HBEGF, RGS2, ATP2B1, ME1, OLFM4, FBN2, AOC1, ACKR3, RARRES1, BASP1, RETREG1

Down-regulated or lower (24):
- ASPN (asporin)
- C1orf115 (chromosome 1 open reading frame 115)
- CALML5 (calmodulin like 5)
- COL10A1 (collagen type X alpha 1 chain)
- CXCL14 (C-X-C motif chemokine ligand 14)
- FAIM (Fas apoptotic inhibitory molecule)
- HOXB2 (homeobox B2)
- HOXB6 (homeobox B6)
- HTRA1 (HtrA serine peptidase 1)
- MICAL2 (microtubule associated monooxygenase, calponin and LIM domain containing 2)
- NRGN (neurogranin)
- PIP (prolactin induced protein)
- PRKACB (protein kinase cAMP-activated catalytic subunit beta)
- PRKAR2B (protein kinase cAMP-dependent type II regulatory subunit beta)
- RDX (radixin)
- S100A7 (S100 calcium binding protein A7)
- SCGB2A1 (secretoglobin family 2A member 1)
- SCGB2A2 (secretoglobin family 2A member 2)
- STAT3 (signal transducer and activator of transcription 3)
- STXBP2 (syntaxin binding protein 2)
- TFAP2B (transcription factor AP-2 beta)
- TPM4 (tropomyosin 4)
- UBE2E3 (ubiquitin conjugating enzyme E2 E3)
- ZW10 (zw10 kinetochore protein)

Gene list: LJP009 PC3 24H-ZM-447439-10
